Silenced gene: C6orf132
Species: Homo sapiens
Database: CM4AI KOLF21J CRISPRi Gene Perturbation Atlas, Harmonizome

Up-regulated genes (239):
ASB18, CDKN2A, MS4A4E, GPR52, LRRC53, VWDE, ZNF727, LGSN, DDX43, JAGN1, MGAM2, KCNK15, NXN, PRPH, SLC10A6, OR52E8, OR4D9, CCNG1, CPA4, OLIG2, CEACAM20, ZBED6, PAX7, RLN3, HEPACAM,
ALX4, NUDT8, PCDHB1, HSFX4, PTGS2, CALHM5, STING1, HELT, PCDHA2, FIBP, GRAP, ST7, TAS2R50, KIN, IL23R, SEMG1, SPAM1, CHRM4, CCL15, FBXO38, SCEL, ZFYVE16, PRR4, POTEF, SMYD1,
LMX1A, NPFF, BTBD16, GAL3ST2, KCNA2, ALPG, GP5, IQCF1, FGF10, GPR162, FPR2, MSLN, PSEN1, OR5A1, KLHDC7B, BCAM, RPTOR, SHISA3, HSPB7, PAPPA2, ATG3, FAM9B, ZFHX4, PPP1R14C, ARHGEF25,
C9, LRRC71, KCND3, PCGF6, GPD1, APCDD1, BMX, CD19, SPINK6, GZMA, RHOG, AKNAD1, ARHGAP40, SCNN1B, CNOT8, TM9SF2, PAX8, SMIM45, CHRNB3, LMNTD1, CFP, SCNN1G, MEIS3, NMU, TRPC5OS,
C1QL2, RASSF6, GP1BB, SOSTDC1, TPTE, C13orf46, ECM1, SOX21, OR9A4, SYNE3, WNT10B, TSPAN16, GZMM, CSTL1, POU3F3, S100B, GYS2, C19orf44, ASCL5, HBE1, RNASE6, ADGRG7, FOXS1, BLTP1, CIMIP2A,
BMP3, POF1B, GALK1, UBQLN2, CIDEA, LOC124900192, TRPA1, SCMH1, C6, PLA2G4D, SLFN11, UNC13C, TTC12, TTC9B, CHST5, H1-6, CCDC154, EPS8, PCDHGA5, MAPDA, LYRM9, EXOC3L4, NSUN5, PCDH12, KCP,
IBSP, TMEM40, CTU2, EGFLAM, CYP27B1, OR51B5, ST6GALNAC2, GOLT1A, VCX3B, ASTN1, SERPINA12, CLEC5A, KCNJ15, TYW2, MS4A13, CYB561D2, SLFN12L, CCDC185, GRK6, RIOK2, LPAR1, ICAM2, GJB4, SFT2D3, MRGPRE,
PHOSPHO1, HHLA2, USH1G, TPSD1, TUBA3D, PRUNE2, CD1D, NOX1, RBBP8NL, SORBS2, RIMBP3C, OR2AJ1, TRIM31, VWA5B2, TNFRSF19, TNFRSF4, FAM163A, RAX, MCHR2, ISL2, MSMP, LYZL6, SLC35G5, GNA15, SKOR2,
RSPH6A, OR51B2, FZD1, OR52K1, TMPRSS3, SCRT1, SLC30A4, TM4SF20, LRRC10B, C1orf87, KCNH3, RIMBP2, C1QL4, TMEM81, ADAT3, C3orf22, NACA2, ZNF853, PATE2, IL37, MOV10L1, SLC6A18, SGCZ, SCML4, CYP2A6,
C3orf80, SLC38A3, COMTD1, HMGN1, ZC2HC1B, STOML3, MEOX2, GSC2, KBTBD4, SPACA3, ZKSCAN5, AARSD1, TCF21, CRY2
